# VASOPRESSIN

Organism: Rattus norvegicus
Source: PTMsigDB
Category: sites that change under a treatment, curated by PhosphoSitePlus

Proteins with sites that go up (2):
- Aqp2 (aquaporin 2): S256 up; S261 up; S264 up; S269 up; PMID 18434387, 10710543, 24305472, 26147297
- NP_062220: S486 up
